# Nfi Govern Guard Irreversible GSE135142 3

Organism: Mus musculus
Source: Enrichr library RNAseq Automatic GEO Signatures Mouse
Set type: genes differentially expressed between conditions of a GEO RNA-seq study

Up-regulated or higher (250):
Ly6a, Piezo2, Popdc3, Pcdh20, Pcsk6, Tox3, Fgf13, Gm7125, Lrrc8c, Cdkl5, Syt7, Pamr1, Lrrc1, Tnc, Cpa2, Ywhah, Cbx6, Kcnmb4, Hspa4l, Skint10, Mgst3, Reep1, Cdh1, Fhod3, Il17rb,
Ank2, Apcdd1, Slc17a9, Rab27b, Pcdhac2, Dpysl3, Krtdap, Ramp3, Gmpr, Thsd4, Plekha6, Casq2, Tmem178b, Gm8022, Serpinb6b, Adgrg2, Tlr4, Fstl1, Pdgfd, Cavin2, Ifit2, Eefsec, Gm10182, Cadm1, Msmp,
Adam10, Pcdh7, Gpr161, Nhsl2, Ttc39c, Chst15, Dglucy, Cntn4, Kcnq3, Pcbd1, Opcml, Pitpnc1, Map1b, Lrrtm1, Sulf2, Pcdhb9, Peak1, Trbc1, Serpina3c, Kcnip2, Ptprk, Egfl6, Ltbp1, Gm4366, Syt12,
Aox1, Klk14, Tenm3, Them5, Wnt16, GM10720, Dsg2, Synpo2, Mcam, Bgn, Heph, Gm13414, Wnt3, Sox4, Mindy3, Sync, Gm16510, Kirrel3, Sema3e, Fads3, Afmid, Hs6st3, Pcdha2, Timp3, Spink5,
Adamts5, Tnfrsf11b, Esr1, Tgfb3, Col4a4, Ctnnd2, Svil, Lrrtm4, Gpc6, Sorcs2, Lrfn2, Ank3, Atp12a, Sel1l3, Axin2, Vill, Gm10036, Scrg1, Gm20474, Sbspon, Itga8, C1rl, Pkd2, Ablim3, Slc25a24,
Plac9, Dlk2, Nkain2, Edn3, Ccnd2, Ankrd33b, Ncam1, Lgr4, Adamtsl1, Psat1, Gm6055, Fjx1, Rell1, Mgat4a, Sphkap, Ssbp2, Bst1, Mall, Gpnmb, Hmga2, Tmem40, Mest, Ctsh, Tbc1d9, Prune2,
Wnt7b, Rabgap1l, Prdm11, Slc1a4, Ccdc3, Alcam, Gucy2g, Arhgap22, Wls, Pak1, Dapl1, Wnt5a, Lrrc52, Cpq, Gm4294, Hgf, Wnt3a, Aldh3b1, Sptlc3, Sdk1, Gpx2, Slc40a1, Gm44503, Cdkl3, Glrb,
Gm10645, Cyp2w1, Slc7a1, Acot11, Mcm5, Gm6733, Glce, Hdac1-ps, Ppp1r3b, Chrm5, Ywhaq-ps1, Abcc8, Gm29397, Rbm11, Tyro3, Sult1a1, Slc36a4, Sorbs2, Gm13303, Kcnn3, Tmem176a, Gap43, Cd24a, Ryk, Ogdhl,
Gm6594, GM10717, Msi2, Megf6, Bcl2l1, Slc18a3, Ppp1r14c, Dpyd, Col4a3, Wif1, Slit1, Ephb1, Lgals9, Ptprn2, Sh3tc2, Lmo3, Gabarapl1, Psd3, C1d, Otop3, Prdx3, Cdca7l, Stat5a, Dlg2, Pdgfc,
Adamts20, Prkaa2, Arsg, Sema3f, Popdc1, Dnah8, Fibin, Dsg1b, Htra1, Col1a1, Pappa, Nfib, Trbc2, Chst9, As3mt, Hoxb7, Stom, Gm15195, Serinc5, Pros1, Igsf3, Gm12901, Atp2a3, Nlgn1, Bcl11a

Down-regulated or lower (250):
Aadac AAdacl4fm3 Aadacl4fm4 Abcb1b Acacb Ackr4 Acoxl Acsbg1 Acss2 Adam3 Adamts9 Adamtsl4 Adh7 Adora2a Afdn Aff3 Alms1-ps1 Alms1-ps2 Ang Angptl2 Anpep Apoe Arhgef16 Arid3b Arl4a
Arvcf Bnc1 Aspn Atf3 Atp6v1b1 Atp8a2 Avpr1a B4galnt3 Bche Bcr C1qtnf1 CAAA01147332.1 Cacna1c Cacna2d2 Camkv Ccdc88c Ccl27a Ccl27al Ccl27b Ccn1 Cdc42ep2 Cdc42ep3 Cdkn1c Ces1d Ces2e
Ces2g Cgnl1 Chd9 Chst13 Clec11a Clmn Clmp Cmtm8 Col1a2 Col6a1 Col6a2 Col8a2 Cpeb1 Crabp1 Csf1 Cxcl12 Cyp2b23 Cyp4b1 D030025P21Rik Dab2 Ddah2 Dhcr24 Dkk3 Dlk1 Dpy19l1
Duoxa1 Dusp23 Dusp5 Ecm1 Elovl3 Elovl4 Elovl5 Elovl6 Emilin3 Enc1 Entpd2 Epas1 Nbl1 Epb42 Ephx2 Eps8 Esyt3 Etv4 Exoc3l2 F8a Fa2h Fam13c Fam171b Fam180a Far2
Fbxo2 Fcgbp Fhdc1 Foxc1 Foxi3 Fpgs Fxyd6 Fzd4 Fzd8 Fzd9 Gabre Gal3st1 Gfra2 Gm10382 Gm10476 GM10702 Gm14213 Gm16527 Gm17971 GM21958 Gm5835 Gm6750 Gm6916 Gm8226 Gng4
Gpha2 Grem1 Grik1 Guca2a Gxylt2 Hamp2 Hbb-bs Hbb-bt Hivep3 Hopx Hspa1b Hspa8 Igfn1 Il11ra3 Insig1 Ism1 Itga4 Itga5 Itih5 Itpka Kcnh1 Kcnk2 Kcnma1 Kif21b Krt14
Krt24 Krt75 Lgr5 Lgr6 Lhx2 Lmtk2 Ltbp2 Mc5r Mfge8 Mme Mmp15 Msx1 Myh14 Myo7a Myoc Myom3 Ngef Nrg2 Ntrk2 Odc1 P2ry1 P3h2 Panx3 Papss2 Paqr6
Paqr7 Pctp Pdzrn4 Pfkp Pla2g4b Pla2r1 Plekhf1 Ppp1r3c Prxl2a Psd Ptgs2 Ptn Ptprj Ptpru Tns1 Rab6b Radil Rarres1 Rasgef1b Retreg1 Rhbdl3 Cck Rnase2b Rnf182 Ror1
Rtn4rl1 Sack1d Sardh Scd1 Scml2 Sctr Sdk2 Serpina9 Serpinb1c Sgms2 Sh3pxd2b Shank3 Shisal2b Skint3 Skint4 Skint9 Slc1a5 Slc27a3 Slc27a6 Slc43a1 Slc7a6 Smoc1 Sned1 Snorc Sparc
Spns3 Srgap3 St6galnac6 St8sia6 Steap3 Steap4 Susd2 Tbc1d30 Me1 Tenm4 Tgm2 Tgm5 Tgm7 Tlcd3b Tlcd4 Tmem229a Tril Trim12a Trpv4 Tuba1c Tuba4a Usp18 Utp14b Wnt7a Zdhhc2

Study: GSE135142
